GSE79663_2_v_0_tcf4_mouse
Mus musculus (genes given as human orthologs), Harmonizome dataset RummaGEO Gene Perturbation Signatures

strain b6 129sf2/j dorsal telencephalon developmental stage newborn (p0) wildtype vs strain b6 129sf2/j dorsal telencephalon developmental stage newborn (p0) tcf4 knockout (RummaGEO, )

Study: GSE79663
Link: https://rummageo.com/term-search?q=GSE79663
Set type: gene perturbation
Association: gene-gene perturbation associations by differential expression of genes across RNA-seq samples from NCBI GEO
Measurement: gene expression by RNA-seq

Decreased expression (1429):
SLC52A2, SLC45A1, BICDL1, ASIC2, NCEH1, RPAP1, FAM222A, NCKAP1L, FAM184B, GPR26, PPP3CC, CHPF, B4GALT5, ARHGDIA, SLC35D3, AIG1, VWC2L, ADORA1, PRKAR2A, MTUS2, SLC4A3, CREG2, PAFAH1B1, ANKS1B, KPNA4,
TSPAN9, TFR2, NLN, ZFAT, CNIH2, TMEM97, DNAH3, FCSK, GALK2, PRKCG, TUNAR, SYN2, HOXB4, SLC25A12, SRCIN1, MRTFB, UBA5, WDR7, SFRP5, KCNJ16, HEBP1, PRKN, MAL2, TARBP2, APOC3,
RHOBTB2, PTGES2, IDS, ALDH1L1, MTOR, UBASH3B, CNTN1, FAM219A, SYN1, ATP8A1, TMEM158, PJA2, CALM3, SEC31A, EIF5A2, NDFIP2, GNG4, ARL8A, PITPNB, SYT1, MAN2B2, DGKZ, SLPI, PRDX3, KCNIP2,
PGBD1, STRIP2, ATRN, CEACAM16, UGGT2, STX1A, LRRN3, RHOU, RXRG, GLRB, CBARP, LGMN, SLC30A9, CSDC2, PLD3, PDZRN4, CSPG5, TRAK2, CCSER2, ADAP1, TMEM271, DOCK3, ATP1B2, MEGF11, MFSD12,
NANOS1, AREG, IL17D, ETV5, WWC1, ITGAL, RABEP1, FAM217B, TNS3, ABTB2, KCNK3, DYNLL1, AMPD3, C1QA, PLD2, SULT4A1, ENDOD1, BEAN1, FOXP2, CHRNA4, TMEM63B, MTPN, ARHGEF4, PTPRM, SLAIN1,
AMFR, CORT, SEC14L2, NTSR2, TPBGL, TMEM65, ENTREP1, PIM2, MAPKBP1, APOE, MCU, FZD9, MAP2K4, CA2, PPP1R1B, CHDH, SIDT2, RYBP, MACIR, SRXN1, SPRN, FUT8, SLC6A11, FSTL4, TTC34,
GPR83, TMEM198, GPATCH11, CAMK2G, COG1, GNG12, GP1BB, SLC9A6, PTP4A3, PLTP, NDEL1, VKORC1L1, SLC10A4, KLF9, SELENOM, LYPLAL1, TM7SF2, COL25A1, ABLIM3, FABP3, LMTK1, TMEM229B, TYRO3, NPBWR1, GDF10,
SPON1, CHRM2, VSIR, PAMR1, VENTX, GDNF, GALNT18, KIF1A, ADGRB1, PTPRN2, ABCB9, CNTNAP3, PLLP, PIANP, MSL1, SLC45A4, CEND1, CPLX1, HPCAL4, RPRM, ZBTB4, GFRA3, FAM174A, EFR3B, ATP2B1,
SPMIP6, FKBP1B, GRM7, NBAS, ASTN2, USP13, CIAPIN1, CDH22, GREM2, NR1D1, NPAS2, SLC4A4, GATM, TPCN1, RASL10A, SSBP4, ADARB2, PHF24, UBR3, CHD5, BARX2, EPS8, RPRML, VGF, TLK1,
SCARB1, ADCY5, LIMCH1, DAAM2, PITPNM1, CCDC190, C6orf163, SYT3, PARM1, CRYGB, LRRN2, SMIM10L2A, IDO1, KCTD13, FAM222B, SH3GLB1, PRRT2, PGM2L1, EML4, KCNAB2, ANKRD34A, GRID2, RASD2, VSNL1, STXBP5,
ARHGEF3, TTYH1, ANKH, SLC16A7, PAK6, TMPRSS4, AKAP1, RGS8, COCH, GXYLT2, SARM1, ELFN1, SLC23A2, LPGAT1, CASZ1, CPNE5, CNKSR2, ICAM5, LRTM2, MIGA2, COA6, ASPNAT, COX18, FAM131B, ZNF362,
ARL6, DCBLD2, SPATA2L, KIAA1191, MATN1, ZNF503, ZDHHC18, SP9, DUSP5, PTPRO, C1QTNF5, CORO7, DLGAP3, PLCL2, SPTBN1, ATP6V1G2, DBNDD2, CPEB3, SOBP, ATP6V0A2, ST8SIA3, TRPC6, ARSB, FAM171A1, SH3YL1,
AIFM2, MAN1A2, PCDH10, C3orf70, NTM, RAB26, RBP1, VWC2, ACHE, CNTN2, FMNL1, SYNGR3, CAMKK2, DOCK9, PIEZO2, SLC6A9, FREM2, MYPN, NPY1R, UBE2Z, TLN2, LHFPL1, DNAL1, ADGRB2, ACOX1,
PLVAP, DUSP26, PLK5, SNAP91, IPCEF1, MGST1, RAP1B, RHBDL1, KCNG1, PPP3CA, SNX11, SUSD5, ACAP3, P2RY13, EEPD1, FA2H, VEGFD, WNT7B, CHGB, SELENOI, BTBD6, DRD2, RUSC1, CYP4X1, ENDOG,
SLC26A1, ADPGK, PCSK1N, SLC35H1, MPHOSPH8, ISLR2, PITPNA, PLD5, PITPNM2, RIMS3, SLC16A1, HECW1, PTCH1, PIK3R1, THAP12, DPP6, IQSEC1, MAPRE2, NOL10, JAKMIP1, CACNA1G, PCDH9, MYO6, DACT2, ICMT,
GREB1L, STRA6, SMS, LPL, KCNS2, SIGMAR1, TRPV6, COX10, RND3, EDEM3, LRRC3, KCNV1, CALM1, TEX2, SCMH1, KIT, PUM1, ACTN2, SH3BGRL3, PHYHIPL, PLEC, ITFG1, SYNPR, FCRL2, CS,
GPR179, GDA, ZCCHC2, TLCD3B, PLBD1, GPR158, LRFN2, YBX3, SLC18A1, KLHL21, CTSD, PRDM8, DIRAS2, RALYL, MAP3K5, OPRD1, TRAPPC10, ACSL6, RNASE4, RGS19, MAP2K1, INF2, FAABTP, BAIAP2L2, SCAP,
TFAP2D, SLC12A5, KCNF1, MEF2A, GABRG1, PPFIA4, DNAJB1, RBM3, PRSS12, ASIC1, CAMK2A, BBLN, FOXP1, TNFRSF21, TTPAL, CYCS, CDK16, FYB1, COL6A1, NKX6-2, KLC2, GOT1, POU6F2, LSM11, GPR34,
OPCML, CHST15, PRRG3, DLGAP4, C11orf71, GPD2, NEFL, ADAMTS2, CREB3L1, KCNJ4, MARCHF6, TMTC1, RTN4RL1, HTR1B, SLC35F4, CA11, APAF1, HSPB3, SLC1A3, PCNX3, KCNJ9, GSC2, COL19A1, FAXC, RAVER2,
PTDSS1, STX17, LRIG1, PTPRZ1, NRXN3, IGFBP4, PLPPR2, PTK2B, PPRC1, MYH7, SLC2A6, HK1, GPR137, ADORA2B, LRRC24, NRSN2, ARMCX3, HEATR5B, PDILT, SCN8A, PREX1, NPTN, LRPPRC, TMOD2, GRM2,
SLC1A2, IGF1, KCNA7, GABRG3, DYNLT4, TMEM8B, SNX31, NECAB1, CHST13, AADAT, DHCR24, TEKT5, SSTR3, IFITM10, NUP210, SCN2B, TGFA, STUM, TRIM62, ZDHHC22, EPHA7, KCND1, TMEM127, LRRC4C, SFXN5,
GPR88, C1orf216, GABRB3, CNTNAP1, VSTM2A, CD55, TUSC3, KCNA6, FAM78B, LY75, GRM5, SLC22A3, PCDH20, LYN, ACSL4, TENM1, NDUFS5, RASAL1, NOTCH3, CACNA1B, TADA2B, S100A6, FGF9, KIFC2, PPP4R1,
CEP170B, MPP1, ABAT, EGLN2, TMEM191C, UBE3C, SPPL2B, SSX2IP, SV2C, EMC8, SNRPN, AS3MT, RAPGEFL1, AGAP2, PDE10A, GNG7, CKMT1B, HSD17B7, HTR5A, HCN4, TBC1D4, RBMS1, RALGAPB, SLC2A13, RIMKLA,
GBF1, ZNF365, NEURL1, ABCE1, NFE2L1, KCNA1, CTNNBIP1, SLC26A6, KCNQ3, VSTM5, SMPD3, ATP9A, DBX2, SGSM2, SPMIP8, PTGFRN, SIDT1, SERPINE2, SST, FBXO41, FAM149A, CFAP90, CAMK1D, LIAT1, RB1,
EPB41L2, MEGF9, CRACDL, PBXIP1, GPR6, CHRM1, CNTN5, FAM91A1, FGF2, UAP1, BMAL1, FOXK2, CCNB1IP1, DTNA, ADARB1, DNAJC6, GFPT1, FNIP2, RAB6A, PLXND1, MROH1, BTBD9, CHADL, CX3CL1, LONRF2,
OMG, MYRF, NR2F6, PCSK2, LMO2, ANKS1A, HS6ST3, NAT14, POLE4, DENND4B, NRSN1, ALG10, KCNH1, SYT6, REEP5, OLIG1, ARPP21, TIGAR, FBXL17, VCAM1, LMBR1, JCAD, AP2A2, FOXL2, NEIL1,
MAPK1, ITGB3, PPM1J, CCL19, ARAP2, NTRK2, SMOX, LGI2, GFRA2, RETSAT, DHRS3, LMO3, CCDC92, TUBB2A, DPY19L3, WDTC1, TMEM117, NRXN2, NECTIN3, SCN2A, SCN1B, RIOX1, KLC1, VAC14, PALM2AKAP2,
TDRD7, ACSBG1, ZFAND2A, TSHZ2, SOWAHA, PWWP2B, MAN1A1, CUEDC1, PRMT8, LRRTM4, SCEL, KCNJ3, RAP2A, ZP1, ZNF385A, GAS2L1, PCDHA6, RNF208, RASA3, NEXN, RSPH1, SERTAD4, LORICRIN, KCNC4, DOK7,
TAC1, DNAJC30, SLC1A4, DZANK1, OGDH, CDH12, LIMK1, TRIM9, SAMD5, FOXP4, GPR149, METAP1, DAG1, PNMA3, ABI2, SBF1, GAP43, GPR17, BRINP1, KCNJ10, RAP1GAP, MFSD6L, HSPA2, TTLL10, PTRHD1,
DOK6, ARHGAP44, CHCHD10, IMPA1, ANKRD63, YWHAG, NSMF, PDHA1, TMEM229A, MSANTD1, SNCA, SLC32A1, NRXN1, C16orf46, SQLE, ZCCHC24, RAB22A, ACE, PSD, TMEM63A, TMEM145, GPM6B, CXCL14, CDS1, MLC1,
GRINA, SYT13, PENK, DIP2A, SNAP25, AQP4, PRRT3, TMEM201, BCAN, RUBCN, EXOC1, GAL3ST1, GPC5, CX3CR1, LRRC73, PLEKHB2, FAM240A, TRPC4, USP48, HTR1D, MMP24, PACSIN1, NF2, EPHB6, NXPH1,
CYFIP2, CBLN4, SLC6A7, OSBPL1A, GPR155, GABBR1, NHERF2, DHX57, CDK14, CDO1, FAM3C, CRHBP, STRN, TMEM151B, DLG3, CDK5R2, POLR3H, CPLX2, CPE, GRIN3A, MB21D2, FRMPD1, GABRA5, DKKL1, SEMA4F,
CACNA1A, KCNJ6, PLPP1, ARF3, SLC25A4, DISP2, RGS7, GABRG2, MYLK2, DESI1, MAPK6, LRP11, BACE2, ANAPC1, EXOG, LAMC2, LRRC4, INAFM1, KIF1B, EPHX4, UQCRQ, CGREF1, PITRM1, TTC9, FBXL5,
C6orf136, LRP1, NCS1, RASL10B, SLMAP, ISL1, PRKCZ, JUP, ANKRD13D, PIGS, SULF2, CBLN2, SNPH, AGTPBP1, CAMK2D, IDI1, MAP2K2, ST3GAL2, NTN1, GFRA4, GNPTAB, PRKCH, CDIP1, SLC22A8, DNAJA2,
FTSJ3, SV2A, PNPLA1, CYB561A3, STK11IP, RNF123, CHORDC1, INPP5J, PIGN, LRFN1, PPFIA3, MOB3A, PRR36, SOX10, DNAJB4, METRN, SAMD8, ZBTB34, IPO9, ZYX, VTI1A, BLTP2, SPI1, EMP2, B4GALT6,
SLC6A17, PURB, PIGO, TNIP1, GABBR2, SLC8A2, SHROOM2, FST, CHN1, TYROBP, FAM43B, RILP, C1orf94, NEFM, L1CAM, NKX2-1, FUCA2, MPPE1, BAIAP2, FAM131C, GLS, ABHD13, CDC42SE2, EDDM3B, SLC7A10,
STX1B, NTRK1, KCNC3, PPP2R5B, CD33, NCDN, TLR1, RABIF, HS6ST1, HERC3, ASB10, DDN, ARHGAP23, ATP13A5, GRIK5, SEC22C, MAPK8IP1, SLC18A3, CARMIL2, FEM1B, SPRYD3, SLCO1C1, DNMT3A, SLC17A7, UBE2J1,
FXYD7, ARHGAP27, CD44, CHML, CCN3, CYYR1, SLC25A23, HIVEP3, SLC25A33, PPP2R2C, GOPC, RPH3A, GNAL, ETNK1, KCNK12, NKAIN4, ARHGAP30, SLC9A7, PPP3CB, ABCB6, SNX25, SVOP, GLO1, NACC2, USP26,
EMP3, SEMA6D, PRKCQ, ITPKA, FAAP100, KLHDC8A, KCNMA1, ASPG, ZNF575, CYB5R2, AKAP6, TMEM167A, VDAC1, DCHS2, PAK3, SHANK1, TMEM179, SLC25A34, MERTK, CCDC85A, ABHD3, NTS, FAM81A, TTLL7, RAP1GDS1,
PRUNE2, DCUN1D2, IRF8, DOK4, NPTXR, THRB, VSTM2L, CLEC16A, ANKRD13C, SLC9D1, SLC6A4, GRHL3, ARHGAP32, MAPK8IP2, WDR1, NKIRAS1, MC5R, USP46, GRIN1, IGSF21, PAQR9, DKK3, ITGB5, MINDY3, ATE1,
PEDS1, CLSTN3, C1QL1, SESN2, TIMM17A, DAGLA, TSPAN17, NOS1, FXYD1, SLC22A17, POU3F1, AP1AR, ARHGDIG, RYR2, PGBD5, SNCB, DPP10, LIN7B, RNF141, ADAM23, CSF1R, RORB, SPRED3, TTLL11, CBLN1,
DYNLT2, PCBP3, PDPK1, RAB4B, TIMP3, HDC, USP12, CAMK4, ADRA2C, OSTM1, UBQLN2, RASGRF2, GNAO1, TMEM106B, MAP7D2, TRNP1, ACADL, KLHL13, GPAM, CCDC184, TLR6, DNER, IRGQ, TMIE, NRGN,
EPB41L1, GABRA2, LAPTM5, PIGK, OTUD6B, CAMK2B, AP3B2, GNE, MICAL2, PLPP4, LRRC66, NSF, INTS8, KCNH3, DOC2A, SENP2, OXCT1, ST6GAL2, KCNH5, RGS2, APC, AGPAT3, NAV1, RGS17, SYNPO,
HS6ST2, SMIM43, LYPD6, B4GALNT1, FN1, GRM4, GPATCH2, ATP2A2, PIP4K2A, CABP1, ARHGEF28, SERPINF1, STK32C, SARDH, NFYA, CALB1, ATG9A, ACP1, MEIS1, GABRA1, FAAH, CAMK2N2, ATP1B1, EXTL1, RAB15,
DNAI1, ID2, LARP1B, DGKH, GJA3, CDH8, TMCC2, MYRIP, MRC1, STXBP1, SHANK3, EPHA8, SGPP2, CADM2, ANGEL1, ALOX15B, KRT222, SECISBP2L, RASGRP1, GPR176, LINGO1, FAM13B, PNKD, CBX6, CAMSAP3,
UNC80, RWDD3, SMIM13, CNP, TH, OPTN, PDGFRA, CYP26B1, BEGAIN, AGFG1, MBLAC2, LRRC8B, SYNDIG1L, PRICKLE2, TTC19, ATP1A3, ALPL, ESRRG, FADS3, CPS1, MTFR1L, MYF6, AFP, TRPC5, TTC9B,
GPATCH4, OLFM2, LGI3, KCNA2, PCDH1, RAB11FIP4, RUSC2, DLX6, TMEM41A, MMP17, ASPH, GNAT1, SDR39U1, PLOD1, UHMK1, BEND4, EEIG1, CHFR, MINPP1, VAMP2, PLA2G3, SLC41A2, FRRS1L, ANXA6, CYP2U1,
MATN2, WDR44, RFLNB, COX6A2, PRSS8, ENTPD3, CTSC, SLC8A3, ACTR3B, MAP4, KLHL18, PNPLA3, LHFPL3, GPR61, HSPA1A, PEMT, HID1, ACOT7, SDC3, CCDC148, HMGCS2, RBFOX3, PLCXD3, KIF3B, SIX3,
RBP4, PTH1R, DCLK3, TAFA2, EBF1, ABHD17C, TRMT61A, GP5, KATNAL1, ALDH1A3, TRIM37, CAMSAP2, INPP4A, DNAJC5, SCN1A, NGEF, KCNN1, TIMP4, C2CD2L, WASF1, MYH7B, SCG5, PKD2, TTC39A, CCKBR,
ESR1, TP53INP2, ATP6V0D2, PITPNM3, TRIL, SLC13A5, AGPAT1, GUSB, IKZF2, SELENOT, TRHDE, NR4A2, DLX5, PRKCB, SLC25A18, ARL15, PDZRN3, ADAM11, OLFM1, PCDH7, VSTM2B, ADRM1, EEF1A2, TMEM200A, CYRIB,
PCDHAC2, SPEG, CDKL5, SLC15A2, ENTPD6, HEMK1, PANX2, BCAS1, CDIPT, RAC2, PLCXD2, GMPR, ZNF521, FHIP1B, NUTF2, MAP1A, AKAP5, MAMLD1, SEC22A, WWP1, GALNTL6, CDKL2, TRIM3, DPAGT1, TAGAP,
NAPG, UCN3, CLEC2L, LAMB1, EMC9, CR2, TEX264, SLC30A1, AMOT, DMTN, SLC6A1, PDSS2, GDF11, KPNB1, SLC22A23, PPP1R16B, DHCR7, C11orf87, HCN2, C1orf115, CACNA2D3, PDE1C, CRLF2, TESK1, GLUD1,
SKIL, CLDN14, CLUH, IRX1, PARVG, ITPR2, PGP, SNX16, SLC6A6, NEBL, ACOX3, SLC24A3, EI24, TRIM44, NDST1, CRHR1, AXL, THEM6, ABCG4, TPGS2, LMTK2, RRAGC, OTOF, TMEM164, FAM163B,
TRPC3, ADCY2, STAU2, ENTREP2, TAGLN, RASGRP2, GPHRA, TLCD1, TSLIG3A, TTC5, ST8SIA5, SFXN4, S100A16, FGF12, SLC5A6, ADHFE1, KCTD8, DGAT2, ID4, CACNB1, MGLL, RIMBP2, PDYN, TSPYL4, DNAJC10,
MFSD6, ZFHX3, UQCRB, CRYBA1, CRABP1, TMEM151A, NPW, TAF4B, JPH3, P2RY12, PLPPR5, RAB6B, XXYLT1, HTRA1, CYP46A1, MDGA1, MYADML2, MVK, AACS, CASKIN1, SYT4, CARM1, PSD3, LINGO3, MATK,
CRK, ISY1, ENO2, DUSP3, AJM1, UNC13C, ADAM22, UFSP1, WIZ, MGAT5B, SLC27A4, FAR2, AMN, GPR37L1, SCRT1, NEU4, LURAP1, ATP2B2, MMD, SNX27, PLPPR1, IKZF1, GARNL3, CALN1, PDE7B,
GPRIN3, RARB, SYP, SEMA7A, ZPBP, CHRM4, GNAZ, NTSR1, SPTB, GRIK3, DTNB, ADCY1, GPR153, ARHGAP33, PYGM, MBP, SYTL2, MYO16, ADORA2A, PRMT9, SYT17, RAB11FIP5, AARS1, EXOC5, MFAP3L,
RIN1, SLC38A3, KLHL1, VIP
